Organism: Homo sapiens
Source: Enrichr library LINCS L1000 Chem Pert
Set type: genes differentially expressed after treatment with a drug or compound
Resource: https://clue.io/

Up-regulated or higher (54):
ABAT, ALOX5AP, AOAH, APEH, APMAP, ARHGAP35, ASIC2, ATP2B4, ATXN7L1, B3GALT1, BAG3, BBS9, BSDC1, CCNF, CDC14B, CLDN7, CORIN, CRB1, CYP3A43, CYP4F11, DHRS12, DSC3, EDEM3, ENPP1, EPB41L1,
EPS8, ETHE1, FAM234B, GDI2, GYS1, HAB1, HLA-DRA, ITGB3, KLC2, MYLK, NPBWR2, NR2F6, PLEKHH3, PMP22, PMPCA, PNLIPRP2, PPIL2, PTK2B, RARB, ST3GAL6, TLE6, TMEM230, TMEM259, ZNF821, ZNF83,
ZSCAN18, ZSCAN2, ZWILCH, ZXDC

Down-regulated or lower (33):
- CDK8 (cyclin dependent kinase 8)
- PYY (peptide YY)
- ASF1A (anti-silencing function 1A histone chaperone)
- TOMM70 (translocase of outer mitochondrial membrane 70)
- CENPC (centromere protein C)
- BCKDHB (branched chain keto acid dehydrogenase E1 subunit beta)
- BTF3P11 (basic transcription factor 3 pseudogene 11)
- ZNF783 (zinc finger protein 783)
- ZZEF1 (zinc finger ZZ-type and EF-hand domain containing 1)
- LMO4 (LIM domain only 4)
- EML3 (EMAP like 3)
- ZSCAN12 (zinc finger and SCAN domain containing 12)
- TADA3 (transcriptional adaptor 3)
- CCHCR1 (coiled-coil alpha-helical rod protein 1)
- ZP2 (zona pellucida glycoprotein 2)
- KCNK5 (potassium two pore domain channel subfamily K member 5)
- USP22 (ubiquitin specific peptidase 22)
- TCP10L3 (t-complex 10 like 3 (pseudogene))
- GAPDH (glyceraldehyde-3-phosphate dehydrogenase)
- ECEL1 (endothelin converting enzyme like 1)
- POLR1HASP (POLR1H antisense, pseudogene)
- CDK10 (cyclin dependent kinase 10)
- ZNF839 (zinc finger protein 839)
- ZNHIT2 (zinc finger HIT-type containing 2)
- ZNHIT3 (zinc finger HIT-type containing 3)
- OGT (O-linked N-acetylglucosamine (GlcNAc) transferase)
- ITGB3 (integrin subunit beta 3)
- LILRB3 (leukocyte immunoglobulin like receptor B3)
- ZNHIT6 (zinc finger HIT-type containing 6)
- ZSCAN16 (zinc finger and SCAN domain containing 16)
- KRT4 (keratin 4)
- ZYX (zyxin)
- CD4 (CD4 molecule)

Set: CPC015 A375 6H-nimodipine-10.0
